# BRD-K79259477_KIN001-265_HEPG2_24_h_0.37_um

Organism: Homo sapiens
Source: Harmonizome dataset LINCS L1000 CMAP Signatures of Differentially Expressed Genes for Small Molecules
Set type: small molecule perturbation
Association: gene-small molecule associations by differential expression of gene following small molecule perturbation
Measurement: gene expression by L1000 assay

Increased expression (68):
- 1060P11.3
- A1CF (APOBEC1 complementation factor)
- AGT (angiotensinogen)
- ALDH4A1 (aldehyde dehydrogenase 4 family member A1)
- ALDOB (aldolase, fructose-bisphosphate B)
- APOE (apolipoprotein E)
- AQP9 (aquaporin 9)
- BASP1 (brain abundant membrane attached signal protein 1)
- BBOX1 (gamma-butyrobetaine hydroxylase 1)
- BEX3 (brain expressed X-linked 3)
- BLNK (B cell linker)
- BMP7 (bone morphogenetic protein 7)
- C14orf132 (chromosome 14 open reading frame 132)
- C5 (complement C5)
- CCNG2 (cyclin G2)
- CEBPA (CCAAT enhancer binding protein alpha)
- CES2 (carboxylesterase 2)
- CHI3L1 (chitinase 3 like 1)
- CLIC3 (CLIC family member 3)
- CPS1 (carbamoyl-phosphate synthase 1)
- CRYBG1 (crystallin beta-gamma domain containing 1)
- CSTA (cystatin A)
- DAB2 (DAB adaptor protein 2)
- DCN (decorin)
- DDIT4 (DNA damage inducible transcript 4)
- DHRS7 (dehydrogenase/reductase 7)
- EEIG1 (estrogen-induced osteoclastogenesis regulator 1)
- ENPP2 (ectonucleotide pyrophosphatase/phosphodiesterase 2)
- ERBB2 (erb-b2 receptor tyrosine kinase 2)
- FGFR3 (fibroblast growth factor receptor 3)
- GATM (glycine amidinotransferase)
- GLUL (glutamate-ammonia ligase)
- GPM6A (glycoprotein M6A)
- GPNMB (glycoprotein nmb)
- GSTA1 (glutathione S-transferase alpha 1)
- HMGCS1 (3-hydroxy-3-methylglutaryl-CoA synthase 1)
- HMGCS2 (3-hydroxy-3-methylglutaryl-CoA synthase 2)
- HMOX1 (heme oxygenase 1)
- IDH2 (isocitrate dehydrogenase (NADP(+)) 2)
- LSS (lanosterol synthase)
- MAOB (monoamine oxidase B)
- MINDY1 (MINDY lysine 48 deubiquitinase 1)
- MME (membrane metalloendopeptidase)
- MYBL1 (MYB proto-oncogene like 1)
- NUPR1 (nuclear protein 1, transcriptional regulator)
- PBLD (phenazine biosynthesis like protein domain containing)
- PDCD4 (programmed cell death 4)
- PDLIM1 (PDZ and LIM domain 1)
- PHGDH (phosphoglycerate dehydrogenase)
- PNMA2 (PNMA family member 2)
- PSPH (phosphoserine phosphatase)
- QPRT (quinolinate phosphoribosyltransferase)
- SCD (stearoyl-CoA desaturase)
- SEPHS2 (selenophosphate synthetase 2)
- SERPINA1 (serpin family A member 1)
- SESN1 (sestrin 1)
- SIRT3 (sirtuin 3)
- SPINK1 (serine peptidase inhibitor Kazal type 1)
- SQLE (squalene epoxidase)
- ST6GALNAC2 (ST6 N-acetylgalactosaminide alpha-2,6-sialyltransferase 2)
- STXBP1 (syntaxin binding protein 1)
- TARP (TCR gamma alternate reading frame protein)
- TGM1 (transglutaminase 1)
- TMEM176A (transmembrane protein 176A)
- TMEM176B (transmembrane protein 176B)
- TST (thiosulfate sulfurtransferase)
- VAT1 (vesicle amine transport 1)
- VDAC1 (voltage dependent anion channel 1)

Decreased expression (86):
- ACTG2 (actin gamma 2, smooth muscle)
- ADAM9 (ADAM metallopeptidase domain 9)
- ALDH1A3 (aldehyde dehydrogenase 1 family member A3)
- ANXA3 (annexin A3)
- BAG2 (BAG cochaperone 2)
- BCHE (butyrylcholinesterase)
- BTG3 (BTG anti-proliferation factor 3)
- CCL20 (C-C motif chemokine ligand 20)
- CCN1 (cellular communication network factor 1)
- CCN2 (cellular communication network factor 2)
- CD55 (CD55 molecule (Cromer blood group))
- CD9 (CD9 molecule)
- CEMIP2 (cell migration inducing hyaluronidase 2)
- CHORDC1 (cysteine and histidine rich domain containing 1)
- CSGALNACT1 (chondroitin sulfate N-acetylgalactosaminyltransferase 1)
- CXCL1 (C-X-C motif chemokine ligand 1)
- CXCL8 (C-X-C motif chemokine ligand 8)
- DUSP5 (dual specificity phosphatase 5)
- DUSP6 (dual specificity phosphatase 6)
- ELK3 (ETS transcription factor ELK3)
- EOGT (EGF domain specific O-linked N-acetylglucosamine transferase)
- EPCAM (epithelial cell adhesion molecule)
- ERG (ETS transcription factor ERG)
- ESR1 (estrogen receptor 1)
- F2RL1 (F2R like trypsin receptor 1)
- FAM216A (family with sequence similarity 216 member A)
- FHL2 (four and a half LIM domains 2)
- FOSL1 (FOS like 1, AP-1 transcription factor subunit)
- GAL (galanin and GMAP prepropeptide)
- GALNT7 (polypeptide N-acetylgalactosaminyltransferase 7)
- GLRX (glutaredoxin)
- GULP1 (GULP PTB domain containing engulfment adaptor 1)
- HBEGF (heparin binding EGF like growth factor)
- HOPX (HOP homeobox)
- ICAM1 (intercellular adhesion molecule 1)
- IER3 (immediate early response 3)
- IGF1 (insulin like growth factor 1)
- IGHM (immunoglobulin heavy constant mu)
- INPP1 (inositol polyphosphate-1-phosphatase)
- ITGA6 (integrin subunit alpha 6)
- KRT18 (keratin 18)
- KRT19 (keratin 19)
- LIF (LIF interleukin 6 family cytokine)
- LRIG1 (leucine rich repeats and immunoglobulin like domains 1)
- MAFF (MAF bZIP transcription factor F)
- MCAM (melanoma cell adhesion molecule)
- MFAP5 (microfibril associated protein 5)
- MMP9 (matrix metallopeptidase 9)
- MT1E (metallothionein 1E)
- NR4A2 (nuclear receptor subfamily 4 group A member 2)
- NT5E (5'-nucleotidase ecto)
- NUP88 (nucleoporin 88)
- PAK1IP1 (PAK1 interacting protein 1)
- PCOLCE2 (procollagen C-endopeptidase enhancer 2)
- PFKP (phosphofructokinase, platelet)
- PHLDA2 (pleckstrin homology like domain family A member 2)
- PLAC8 (placenta associated 8)
- PLAT (plasminogen activator, tissue type)
- PLAUR (plasminogen activator, urokinase receptor)
- PLN (phospholamban)
- PLOD2 (procollagen-lysine,2-oxoglutarate 5-dioxygenase 2)
- PLS1 (plastin 1)
- RGS5 (regulator of G protein signaling 5)
- SCGB2A2 (secretoglobin family 2A member 2)
- SIK1 (salt inducible kinase 1)
- SLC16A3 (solute carrier family 16 member 3)
- SLC38A2 (solute carrier family 38 member 2)
- SLC43A3 (solute carrier family 43 member 3)
- SMURF2 (SMAD specific E3 ubiquitin protein ligase 2)
- SOX4 (SRY-box transcription factor 4)
- SPRY1 (sprouty RTK signaling antagonist 1)
- SPTAN1 (spectrin alpha, non-erythrocytic 1)
- STEAP1 (STEAP family member 1)
- TCF4 (transcription factor 4)
- TCFL5 (transcription factor like 5)
- TCIM (transcriptional and immune response regulator)
- TCL1A (TCL1 family AKT coactivator A)
- TFPI (tissue factor pathway inhibitor)
- TGFBR2 (transforming growth factor beta receptor 2)
- THBS1 (thrombospondin 1)
- TM4SF1 (transmembrane 4 L six family member 1)
- TMEM243 (transmembrane protein 243)
- TSPAN13 (tetraspanin 13)
- TXNDC9 (thioredoxin domain containing 9)
- VCAN (versican)
- YRDC (yrdC N6-threonylcarbamoyltransferase domain containing)
